# KCNS1

Organism: Homo sapiens
Source: CM4AI KOLF21J CRISPRi Gene Perturbation Atlas, Harmonizome

Up-regulated genes (209):
ABCB11, ACSM5, ADAM8, ADPRS, AKAP6, ANG, ANKRD63, ARHGEF37, ARRDC2, ARSF, ASB2, ASB9, ASIC4, BACH2, BPIFB1, BTG4, BTNL9, C3AR1, C8orf90, CACNA1S, CARNS1, CASQ2, CCDC159, CCDC198, CCDC59,
CCN5, CCS, CD48, CDH10, CERS3, CFI, CIMAP1B, CKM, CLEC12B, CLEC4D, CNGB1, COX14, CRACDL, CRB1, CRYBB2, CRYGA, CXorf58, CYP4F12, DCAF12L2, DCTN3, DEFB109B, DEFB135, DISP2, DNAAF2, DNAJC19,
DNAJC22, DUXB, DYNAP, ECE2, ECM1, EEF1A1, EPB41L2, EPHB3, EXOC7, EXOSC10, FCN1, FGR, FIBIN, FLOT2, FOSB, FRMPD4, GALNT11, GNAT1, GOLGA8R, GORAB, GP1BB, GPR35, GPR83, GPR84, GRIA3,
GRK7, GSTT4, H2BC9, HBG2, HDAC8, HES2, HIGD2B, HMGCLL1, HMGCS2, HRH1, HSD3B1, HTR2A, ICAM4, IFI27, IGFL3, IL4I1, IRF3, IRF5, ITGA8, ITPKA, ITPRID2, ITPRIP, KCNK3, KLF9, KLK14,
KRT78, LBHD1, LGALS14, LOC122319696, LOC124906892, LRRC10B, LRRC32, LRRC72, LY96, METTL23, MIOX, MPP4, MPPED1, MRGPRX3, MRPL46, MSMP, MSRA, MUC6, MYCBP, MYOCD, NACAD, NMBR, NOP10, NT5C1B, NUCB2,
NXPH3, NXPH4, OOSP1, OR6B1, OSTN, OXER1, PAX1, PCDH8, PDCL, PDE7B, PENK, PFN2, PIGT, PIK3R6, PLA2G4D, PLD1, PLSCR1, POF1B, POP7, PPIF, PPP1R27, PPP1R3G, PRELID3A, PRMT1, PRODH,
PRR5L, PRSS53, PSG3, PTH2, RAD21L1, RAG2, RCN3, RHEB, RNASE11, RNF141, RNF224, RO60, RP1, RPS23, RPS28, RRAD, S100A5, SAG, SAMD5, SCPPPQ1, SENP2, SERP1, SERPINA5, SHOX2, SLC22A10,
SOAT2, SP6, SPAAR, SPDYC, SPEM2, SPMAP1, SSX3, TAF1A, TBC1D28, TCAF2, TEX13C, TGM3, TM4SF19, TMEM120B, TMEM14A, TMEM176A, TMIE, TMPRSS11F, TPH1, TSSK4, TTYH3, TYR, UBALD2, UBXN10, UGT1A1,
UNC5CL, USP17L7, VSX1, ZBTB16, ZCCHC10, ZFP91, ZNF175, ZNF234, ZNF705A
